Thioguanine-24 mg/kg in Corn Oil-Rat-Spleen-5d
Rattus norvegicus, Enrichr library DrugMatrix

Set type: genes differentially expressed in rat or human cells and tissues after a compound
Resource: https://ntp.niehs.nih.gov/drugmatrix/

Up-regulated or higher (315):
Abcc1, Abcf2, Abi3bp, Acp5, Acta2, Acyp1, Adamtsl2, Adgre5, Adsl, Aif1, Akr1a1, Akt1, Aldh3a2, Ankrd10, Anxa1, Ap2m1, Arap1, Arhgap27, Arhgap45, Arhgdib, Arl5c, Arpc1b, Atp13a1, Atp5mc2, Azi2,
Bcap31, Blk, Bri3, Bzw2, C17h6orf62-ps1, C1qa, C1qb, C1qbp, C1qc, Calm2, Capg, Cav1, Cavin3, Ccdc12, Ccl5, Ccl6, Cct2, Cd37, Cd40, Cd53, Cd63, Cdc42, Cdh1, Cfl1, Chd3,
Cib1, Clic2, Clk4, Cln6, Clta, Cmtr1, Cnp, Col4a1, Copa, Cotl1, Cox5a, Cp, Ctsh, Ctss, Cxcl11, Cxcl12, Cxxc5, Cyb561a3, Ddx21, Dennd4b, Dnase1l3, Dnpep, Dock8, Dus1l, Dyrk2,
Ece1, Eef1b2, Eef1g, Eif2s1, Eif3g, Eif3h, Entrep3, Etnk1, Ets1, Ewsr1, Fabp4, Fam120a, Fam149b1, Fbln5, Fcgrt, Fcmr, Fermt3, Fmnl1, Fnbp4, Gdi2, Git2, Glmp, Glul, Gmfg, Gng8,
Golga7, Gpsm3, Gpx3, Grn, Gstp1, Gstt3, Hck, Hif1a, Hmox1, Hnrnpk, Hnrnpm, Hspa8, Htra1, Id2, Id3, Ifngr1, Igfbp3, Il16, Il18, Il2rg, Impact, Ip6k1, Irf1, Irf2bpl, Irf7,
Itm2c, Jak3, Pnp, Kmt5c, Lamp1, Laptm4b, Laptm5, Lck, Lcp1, Ldha, LOC100910973, LOC120101643, LOC366772, LOC641523, Lrg1, Lrp1, Lsp1, Ltbp4, Macroh2a1, Map2k1, Map4k2, Mast3, Mbtps1, Med24, Mfge8,
Mgp, Mif, Morc3, Mrfap1, Msln, Mtarc2, Mxd4, Myh9, Ndfip1, Ndufs7, Nek7, Nek9, Cbfb, Nherf1, Ninj1, Nisch, Nme2, Nme3, Nob1, Nop53, Notch2, Npc2, Npm1, Npy, Nrep,
Ostf1, Pan3, Pgam1, Pgk1, Pik3cd, Pkn1, Plaat3, Plac8, Plcg1, Plekha1, Pnpla2, Pnrc1, Pold4, Polr2g, Pon2, Ppp1ca, Ppp1r18, Prdx1, Prex1, Prr13, Psmb10, Psmb3, Psmb9, Psmd11, Psme1,
Ptcd3, Ptpn18, Ptprc, Pts, Pttg1ip, Pyroxd2, Rab24, Rab29, Rab3ip, Rab4b, Rab5if, Rack1, Ramp2, Rasa3, Rassf5, Rbm3, Rbm39, Rere, Rexo4, Rfc1, Rheb, Rhog, Rnaset2, Rnf130, Rpl10,
Rpl10a, Rpl21, Rpl29, Rpl32, Rpl35a, Rpl39, Rps10, Rps15, Rps17, Rps20, Rps3a, Rps5, Rps7-ps20, Rps8, Rpsa, Rsl1d1, RT1-DMa, RT1-DMb, Rtn1, Selenop, Selenow, Septin1, Septin2, Septin9, Serpinb9,
Serping1, Sf3b2, Sft2d1, Sh3bgrl3, Shank3, Shisa5, Skap2, Slc25a3, Slc40a1, Slco2b1, Slpi, Smad4, Smap2, Smg1, Smpd1, Snn, Snrpel1, Snw1, Snx5, Son, Sparc, Sptbn1, Srsf11, Srsf5, Stap1,
Stat2, Stk10, Sub1, Sult1a1, Tagln, Tcf7, Tgm2, Tgoln2, Timp2, Tln1, Tmem50a, Tns1, Tollip, Tpt1, Trappc6a, Trim28, Trim5, Tsen34, Tspan3, Ttyh3, Txnip, Tyrobp, Ubl3, Uhrf2, Unc93b1,
Uqcrh, Use1, Vcam1, Vdac2, Vegfa, Vim, Vsir, Wipf1, Ybx1, Zcchc7, Zfp36, Zfp36l1, Zfp36l2, Zfp469, Zfp638

Down-regulated or lower (285):
Ppm1f, Urah, Cd74, Slc6a18, Dusp7, Leng9, C9h2orf69, Rhoc, Emc6, Kifc1, Angel2, Prf1, Fth1, Alas2, Mtus1, Alpk3, Gpha2, Nfe2, Atosb, Lig1, Vipr1, Txn1, Lyl1, Foxa3, Cpeb4,
Gadd45a, Ppa1, Baat, Myo9b, Inhbe, Ghdc, Tubb4b, Dut, Akap4, Hfe, Marcks, Cyb5a, Serpini2, Mgat3, Chst10, Kmt5a, RGD1564906, Prg2, Capn9, Tmcc2, Mkrn1, Stmn1, Ccng1, Dhrs1, S100a4,
Gatad2b, Pola2, Mpst, Polr2i, Banf1, Xpo7, Cdr2, Hspe1, Ca2, Prdx2, Rpl6, Cbx5, Glod5, Scn4a, Hmgn1, Katnbl1, Pabir1, Srrm2, Gins1, Manf, Ran, Khk, Kcnn4, Pcmtd2, Exoc3l4,
Gata1, Eif4e2, LOC120102456, Hipk1, Hrk, Capn15, Slc7a12, Fbxo7, Bpgm, Abhd8, Lage3, Carhsp1, Kcna2, Ptpn7, Psmc2, Rps11, Trir, Hal, Adora3, Cndp1, Ppp1r9b, Ncoa3, Stx1b, Kmt2b, Septin5,
Atp5mc3, S100b, Alad, Rrp7a, Sh2b1, Jchain, Minpp1, Spon2, Eef1e1, Gorasp1, Dusp2, P2rx2, Hmbs, Ifrd2, Asic3, Lrba, Mmp2, Papss1, Micos10, Racgap1, Kel, Amfr, Rps19, Fech, Mpp1,
Ybx3, Pklr, Trak2, Hk1, Hmgb2, Abtb2, Kti12, Ddx6, Klhl22, Arf5, Dapk1, Tmem14c, Alox15, Mbd3, Ibsp, Sars1, Tprg1l, RGD1563521, Foxn3, Ucp2, Cks2, Pip5k1c, Isca1, Hemgn, Slc7a7,
Gldc, Setd1a, Anp32e, Vps51, Haus4, Mki67, Wbp2, Ccna2, Zranb3, Shmt2, Gclm, Il2rb, Gda, Muc17, Mmp14, Fam174a, Mrps5, Dpf1, Asns, Gypc, Smad5, Cdc45, Adora1, Ptpa, Snx3,
Guk1, Rfc3, Tacr1, Prph, Thpol1, Spc24, Zbtb7a, Nxt1, Pecr, Sstr2, Hspa5, Bcas2, Ncapd2, Top1, Dohh, Hrg, Ubl4a, Tfrc, Pgap6, Gsta2, Pcsk7, Prpsap2, Creg1, Dnajc9, Nptxr,
Ndufb11, Usp7, Emb, Abcb6, Rrm1, Ndufb8, Trappc1, Creld2, Anapc2, Adra1b, Mybl2, Incenp, Mag, Rai14, Slc4a1, Rec114, Cdk1, Fen1, Rsad2, Ddx24, Bin1, Psma4, Rapsn, Fn3k, Cdc50a,
Dhrs11, Ppie, Tnfsf12, Ypel4, Atp1a3, Hprt1, Rgr, Memo1, Copb2, Faap24, Urod, Sert1, Jun, Abtb1, Slk, Prc1, Pld2, Tln2, Pck2, Trnt1, B3gnt7, Arhgap11a, Cox7b, Tnf, Zmat2,
Rpl23, Med30, Popdc2, Gss, Rnf10, Cdc25b, Med1, Clcn1, Cenpt, Pcna, Ddx39a, Dek, Nlgn2, Lgals3bp, Cyp1a1, Perp, Rexo2, Myo9a, Smco4, Cyp1b1, Abcb10, Cdkn2c, Hmga2, Rhot1, Usp2,
Pth2r, Orm1, S100a9, Ppp4r3a, Rpl12, Pkd2, Stmp1, Furin, Asxl1, Cdca8
